Organism: Homo sapiens
Source: Enrichr library Table Mining of CRISPR Studies
Set type: hits from tables of published CRISPR screens

Genes (11):
SHPRH, ZKSCAN1, EIF4G3, SMYD4, PRKCI, PRDM2, SNX27, CDR1, FASN, MTO1, C3P1

Gene set: Hcc circrnas, PMC6115511 (Table1)
Study: PMC6115511
